# CPC019 PC3 6H-BRD-K06405410-10.0

Organism: Homo sapiens
Source: Enrichr library LINCS L1000 Chem Pert
Set type: genes differentially expressed after treatment with a drug or compound
Resource: https://clue.io/

Up-regulated or higher (38):
ADD3, ADH5, AKR1C2, ARHGEF3, ASGR2, ASRGL1, AURKA, BTF3P11, C2CD5, CCL25, CDH3, CDHR1, CEP72, CYP2W1, DNMT3L, DRD2, DYNC2LI1, EDA, EPOR, ERLIN1, FOXM1, GRID2, HSD17B11, MAIP1, NOS3,
NOTCH1, NPEPL1, PHKB, PPCDC, PTK2B, REEP4, RPA1, RREB1, SLC27A3, SNCA, SOX11, STX1A, ZC3H7B

Down-regulated or lower (11):
BMP7, CALM1, CAPNS1, CAPRIN1, CHAT, DNAJC24, EID1, FKBP4, ITIH4, MTERF3, XPO7
